Set: CRCGN016_MCF10A.TP53.M_24H:G10
Species: Homo sapiens
Database: Harmonizome dataset Carcinogenome Chemical Perturbation Carcinogenicity Signatures
Description: erythrosine 100.97 um perturbation at 24 h in MCF10A.TP53.M (Carcinogenome)
Set type: small molecule perturbation
Association: gene-small molecule perturbation associations by differential expression of gene following small molecule perturbation
Measurement: gene expression by L1000 assay

Increased expression (1000):
HMOX1 PTGS2 HSPA1A FOXO4 TIMP2 UBQLN2 COMP CRELD2 SERPINE1 PAF1 WIF1 CADM1 FAT1 SLC2A6 CHAC1 MACO1 TXLNA DNMT3A RAP1GAP CXCL2 SQSTM1 TP53BP2 SMIM40 PHKG2 TESK1
CHIC2 TRIB1 EIF3G ITFG1 CHN1 GARS1 HSPA1B DNAJB2 IL23A CUTA PLSCR3 LRP10 USB1 H2BC21 IGF1R UGDH BSDC1 NUCB2 ADGRD2 WFS1 ADRM1 STX4 MSRA SLCO3A1 MTHFD2
MAFG SART1 SEMA5A GNL1 CCDC71 DKK3 ARHGAP25 RAB21 RFNG DDX27 H2AC6 ISG15 ARHGEF2 BORCS8 CIAO3 UNC13A ICAM5 ROBO3 SPATA2L SARS1 H2BC12 PODNL1 RAB30 TERT YIPF3
WDR7 DFFA CEMIP2 LIN37 SARM1 KATNB1 EIF2B4 IP6K1 PIK3CA GTPBP2 ADRB2 GALNS ZNF500 KIAA0930 PPOX RRAGC ZNF586 ATF5 MXI1 H1-2 ART4 ISG20 TRIM8 MAGI2 CAPN9
INA CD2BP2 ALAS1 TNFAIP8L2-SCNM1 ATOSB IGFBP3 TOMM34 ARMCX5-GPRASP2 RNF25 PSMB10 WASHC5 GRB7 KIF3B SEC14L5 MUC13 SGTA CEACAM7 CANT1 IL1B PPT2 ZNF362 CSPP1 PID1 EDN1 ATP6V0D1
LEFTY1 ZNF804A LY6G6C PPP1R14D PWWP3A COL17A1 NDE1 TUFT1 CRX RALA ZNF668 DOHH CNPY4 PPP1R11 FOS DDX49 PLA2G4A SELE DCTN1 FAAP24 MAST3 GADD45A TMEM212 PTPN1 CIRSR
MUC2 LRFN3 LPA AIPL1 KDM6B CTSA SMIM29 TRIM36 CXCL3 CLEC4M SUPV3L1 RTF2 COL7A1 ARSA FABP2 ELAVL3 RAPGEF4 PPP1R13B DUSP14 SLC44A1 FETUB MOCS1 SDC3 CCL20 FBXL12
HTR2C LTB RPS6KA6 CALCOCO1 UBE2L6 CPTP MARCHF2 SUSD5 ALOXE3 SLC6A9 SV2C ZG16 SURF2 BCAS1 TXNRD1 ZRSR2 PABPC4 ELL3 FKBPL LCMT1 DNAI4 ARID5B RASL11B HECTD3 MX1
MMP9 GTF2F1 ABCC1 ARID5A PPP1R16B ARHGEF40 CD55 FBXL18 WDR26 CLDN5 ELOVL4 MARCHF8 DAAM2 GSDMB MOBP GNAI1 GABARAPL1 TAC3 ELMO1 TTLL7 GPR153 TES INHBB DUSP8 PLA2G4C
TWIST1 PSENEN PCDHA9 SARAF NUAK2 RND2 SHISAL1 CDIP1 DHRS9 TTYH1 PNLIPRP1 AMPD2 TMEM176B NUDC TBXA2R TRIM62 SEMA3E SLC26A3 MISP MS4A12 RBM41 MAF SCN3B PIM2 PMP22
PGPEP1 RGPD1 SH3BP5 PLPPR4 ZC3H12A EGF INHBE ZNG1A PAOX LOXL1 XRCC1 FST SYT5 RASGRP3 FILIP1L ITGA2 RHD PTHLH PTN CXCR5 PSMD2 H2BC9 AMIGO2 STAU1 SLC30A1
BMP4 CTRL TRHDE CELA2B GBA1 SCPEP1 ZNF345 COL8A2 POLH DOC2B CCL15 ARHGEF18 RAP1B KLK1 THY1 B3GNT3 SDC4 DMTF1 ABCA12 FGFR4 MYL9 MMP10 IRGQ FGF18 JCAD
DNAJC28 SRD5A2 BAG6 KCNMB4 PELI1 SPTLC3 ZNF232 NACAD IFT70A TJAP1 MORC2 GUCY1A1 PRMT8 ITM2C OXSR1 KLHL21 PRDM14 PLGLB2 H2AC19 RYBP RAI2 NALF1 IFI6 PPEF1 SPIN2A
UBFD1 ZNF611 KDM8 KLF11 HUNK BTG1 PSMD4 ZNF764 MYF5 LRRC41 TRIM39-RPP21 IRF7 CLDN6 FGF20 ZNF257 TRPV5 VAMP1 TEX11 CDPF1 EFCAB6 SPINK4 IQCC PCOLCE SEC62 ADAP2
KIAA0319 IRF9 CHMP7 CPE PIK3IP1 STK10 FTSJ3 DLX5 BRME1 CATSPERH EMC3 DIPK1A KANK3 ARVCF CYP2C18 RNF40 GPRC5D MANF SLC7A10 GMEB2 TBCC CARS1 CAB39L KIF13B HCK
OSGIN1 ESS2 THBS3 PPP1R10 PHF1 TMEM35A GFOD1 CDK3 CD22 ITIH1 CERS4 DYNC2H1 CCND3 TMEM40 ZNF165 RASGRP2 FGF3 ATF3 AOC1 ROM1 EPAS1 XRCC2 TMEM140 GRM3 SEL1L
ZNF426 CA4 IL37 KLF4 RASL10A SLAMF1 NGRN MSX2 JADE3 PROZ PPP2R5B FZD10 ABCF1 AMN PDLIM1 LARP6 OSER1 ANGPTL2 PTPRC SMPD3 GNAT2 CYP11B2 UGT2B4 GPC5 SH2B2
GATA2 MOSPD1 TOR1B CACNA1C HABP2 WDR13 DRD1 DDA1 CHST15 ZFP69B CXCL14 HLA-DRA ENAH CSRP1 MNT SPOCK3 EPHA7 CHRNA3 TICAM1 INHBC RUSC2 ATG2A REX1BD LILRB5 FHL2
OSBPL2 CSDC2 MMP1 CDSN IPO13 DEGS1 PICK1 BDKRB2 ERVMER34-1 FAM110A MBTD1 MMAB DAPP1 MC4R IFT54 PI4K2A UBE2Q1 KIAA1614 ACVR1 FAXDC2 INPP4B SNCA INF2 ANO2 MAP1LC3B
VNN1 FAM193A CLCN7 KATNIP SLC16A2 ID2 HSD17B6 RANBP3 TAS2R16 FKBP6 HSPB3 CYP2C19 TMEM184B FRZB SNAPC4 PLXNB2 MMRN2 ANKS1B SEPTIN5 NSG2 CLDN14 SCAND1 TMEM176A OMD CCNJL
BAMBI SOX4 CNNM2 ALPL LRRK1 PSG2 AP1G1 SWAP70 TBC1D17 HYI BRD4 CCR6 CHST5 HMX1 RFX3 KLHL18 OR2C1 CNPY3-GNMT RNF187 HSPA2 WDR44 CCRL2 GRIN2A RAPGEF3 KLF13
AIRIM LIMS2 LUZP2 KCNJ2 EFNB1 LOC128125814 KCNAB1 TPST2 PTPRN PENK WDTC1 TRIM2 USP47 SLC61A1 SPTA1 KIRREL1 RAPGEF5 ZFP36L2 PBLD BRINP1 CEP162 AMOTL2 OR10H3 ZNF235 ILKAP
SLC48A1 MAD2L1BP ALG12 LGI1 APOBR XDH MYO1D NVL PSG5 FABP3 DLGAP4 SUGCT RHCE TMC7 LRRC49 MYH9 DYRK3 C3AR1 ADAM2 MTCH1 ZFHX4 CELSR3 AP3B2 BARX1 KRT20
G6PC1 EHD1 SHCBP1L DBF4B FSD1 HAO1 CYP2C8 SSTR2 MOG FGF12 ELAC2 GC ANGPTL3 ACVRL1 EVA1B MAPK12 ARPP21 NR5A1 GADD45B VPS51 IGF2R CACNA2D1 FUT1 FAABTP HOXA3
CERK NECAB2 IER5 MUC3B GRAPL TUBB2B EHD3 EML1 ADAMTSL2 SAFB2 GLT8D2 SCN4A CD40 NPHP1 GRIK4 MYBBP1A SCGB2A2 KRT2 CX3CL1 GREM1 FABP1 CRIM1 PDE5A PXDC1 PARM1
EPHA3 ACHE ADAMTS12 ONECUT1 SYT1 MAP3K11 HMCES UROD HAO2 PRRC2C SPINK1 MAPRE2 CRYGD DRC3 RIN1 MMP23B ADRA2B FGD2 H2BC4 NOSIP MICAL1 RBM22 SLC7A2 YIPF1 CTAG2
KCNK10 P3H2 B3GALT4 SBF1 NCR3 GATAD2A CSRNP2 PSEN2 CLN3 SLC4A5 PSG11 KLC3 CYRIA PRELP CX3CR1 CAMK1D STAMBP IFIT2 ESYT1 CAMSAP2 ACTL6B STUM PBXIP1 BDKRB1 ARHGEF4
FICD GPR137B CCL3L3 PLAC1 ARG2 DPYSL4 PLEKHA5 BEST2 TREML2 VWA5A G6PC2 IL22RA1 HIP1R TERF2IP TUSC2 C2CD2L CELF3 GAREM1 GRAMD1C TAS2R1 GPA33 CDKN2B MYBL1 PHOX2B HHLA1
IMPG1 PZP COPZ2 ADIRF DRAP1 CREB3L4 RTL8A MOK STIMATE ALDOB ARL4C REG1B TMEM115 RPS6KA2 ADGRL4 VPS41 FLNC TNIP1 C4BPA CALHM2 PLCH2 H2BC17 KIF24 RNF39 ZNF444
ANKRD55 EPS8L1 ELL LYRM1 NRG1 RSAD2 OR3A1 PKP1 PHF14 GNL2 RBPJL PDE2A IL25 PRSS50 PMS2 TAPBP GNGT1 ZGPAT CCDC30 MMP24OS ADRA2C EXOC6B PLCL1 ZNF471 PDE6H
AFM PROP1 KLF7 NEU2 ST3GAL1 YPEL1 TCP10L PACS1 SAFB RMC1 RGS9BP NHERF4 HAUS2 DNAJC12 NTRK1 SCG3 MICAL3 ZNF440 ZBTB22 STEEP1 TGFB2 TFIP11 PDGFD PPM1E THPO
TCP11 LCE2B BTBD7 MAPK8IP2 PRR13 PTK2B WLS GABRB1 BPHL P3H1 TSHZ2 TUBAL3 TOR3A ABHD8 SHFL AP5Z1 TIMM22 WNT11 HSF1 SLC15A1 MED8 ULBP1 DNALI1 RHAG CTNS
FBXW7 SLC9A5 NRIP2 GPR162 NFE2L1 ZNF821 SBDS SCRN3 GPRASP1 DNAH2 RPA4 GID4 CYB5R1 ALOX15B PTGDR2 CYSLTR1 FGFR2 KIF13A BLNK PDXDC1 KIF26B NEFM WRNIP1 KLRB1 AMBP
SEPHS2 ZNF682 SLC2A4 BIN3 RHBDF1 SYNPO HOXC5 TRMT1L SLC2A1 ZNF671 MAG C6orf89 SOWAHC TNF PSG3 DOCK3 ANGPT2 DAB2 IBSP CD72 MARK4 VEGFA FFAR3 JUN DNASE1L2
EFNB3 ZNF281 ADRA2A SEMA3D IGF2BP3 CPLANE2 NXPE4 GUCA2A EDC3 THSD1 CYB5R3 ZBTB7A GPER1 RAI14 SLC12A2 VENTX NOX1 CES2 AQP8 TFR2 ROBO1 TNFRSF6B FOXF2 KCNK1 SNAP29
FZD8 IFRD1 LAMB3 IL36RN UBE2O GPKOW PSMC5 MON1B SGF29 PRKACG AIFM2 RBM6 RUNDC3A FZD1 RUBCN ZSCAN2 DLX2 AQP1 KIF1A H2BC3 USP36 KANSL1L ZBTB17 CHP2 ULK1
INHBA CLPS UPK1A TKTL1 FMO5 TGFB1 WARS1 LMAN2L PDGFA ITGA8 DOCK4 IQSEC2 LRRC19 SPI1 ZNF141 CCDC181 CYSLTR2 LOC124906748 MMP3 CAPN11 SLC6A1 FGF5 IL6 LGALS4 MAPK7
CHST7 ENTREP2 SHC1 PNOC DTX3 DKKL1 INS ATP8B2 TNFRSF13B PCLO EDC4 FCRLB SAP25 GPR17 PELP1 DNAI1 TMEM156 AKAP9 PCYT1B IFT74 NXPH4 TRIM31 CSTPP1 SLC6A12 ZNF358
IGFALS RND3 LOC114841035 IL7R LRAT SNPH KLF3 RELB RNF2 TRPC6 ABCG1 AARS1 TCF15 ZNF112 GRIK1 DENND1A ASS1 TSR3 RBBP6 GRM5 TFAP2A JUND FGL1 CYP39A1 TRIM49D2
FFAR1 IL3 SSTR3 TMEM94 CNKSR3 GDPD3 RUNDC3B RIMS3 MASP1 SPATA7 ST8SIA3 TMBIM1 PCK2 SDF2L1 HPSE PARD6A ZBED2 ZNF75D LDOC1 DGKA MAGEA8 TBX6 MT1E TCF7 PMFBP1

Decreased expression (1000):
PCNA, DCK, POLE2, CCNB2, SDHB, PSME1, IARS2, UQCR10, TIMM9, LDHD, CCNA2, TSPAN6, PSRC1, OXA1L, NNT, TOP2A, PYGL, SYPL1, RPIA, CDK1, MSMO1, MYC, ANKRD10, PGM1, KIF20A,
AMDHD2, PSMG1, TCERG1, CDK4, MRPL12, TMED10, HADH, GTF2A2, HDAC2, RSU1, SPAG7, GET1, MAD2L1, CPNE3, DDIT4, FABP5, SLC37A4, HAUS4, PAXIP1, TMEM168, DHRS7, GTPBP8, SESN1, MRPS16, APPL1,
DLGAP5, KIF14, FKBP3, ANAPC1, NUP205, PCBD1, NIPSNAP2, LBR, DNM1L, DCPH1, TMX1, PARP2, NUP133, GALE, MRPL3, S100A4, CRYZ, CENPA, CASC3, SNX5, STMN1, ALG6, PUM2, AUH, NISCH,
SNRPB, ABCE1, NPR2, MDH1, HOXA5, DLAT, MGST2, COMMD10, TUBB6, DEPDC1, FPGS, LSM6, MKRN2, C1QBP, MNAT1, ARPC5, CSTF3, TMOD3, PCDHB11, COQ2, SUPT16H, IBTK, RFC2, XPO1, PPA2,
AXIN1, BIRC5, TM9SF3, ERH, PRKAG1, POLR2K, SEC23A, CRYL1, UBE2C, CENPU, OXCT1, PCCB, OXSM, UBA3, PDSS1, TOP2B, MRPL16, CDC23, TMEM230, CDK2AP1, SLC25A36, NIPSNAP1, HMGN1, SCYL3, PRKCH,
SELENOT, NUDT9, CDCA3, SLC25A46, SELENOF, AP5M1, GFUS, NUSAP1, ADI1, EAPP, YME1L1, MICU2, AURKB, SLC25A40, MRPL42, LYPLA1, UBE2E1, TDP1, CEP55, UBR7, PAFAH1B3, SUCLA2, UBP1, SRSF2, NUP43,
CDC20, NUP37, COQ3, IDH3A, VBP1, B3GNT2, SDHD, MYO5C, ATP5F1A, TARBP1, SRP9, HLTF, CRTAP, PGAM4, NUP54, GCSH, SLC25A3, GYS1, FZD7, ACP6, APOO, PRELID3B, POLR3K, RACGAP1, GALNT12,
GRSF1, ASF1B, PMS1, SPTLC1, ZMYND11, ITGAE, ANP32E, CCNB1IP1, RMI1, ANKRD17, FASTKD3, POLA2, USP1, NDUFB6, NCOA4, VWA8, TRMT11, RNPS1, ACYP1, MCM9, RAN, TBP, PTCD3, NPM3, SKIC8,
EXOSC8, SNUPN, PSMA3, ELP4, SRSF3, PARP4, WASHC4, MBTPS1, PPARG, TFDP1, ARGLU1, KIF11, MMS19, DHX29, KRCC1, PSMG2, CTNNAL1, IPO5, MOCS2, NIT2, DCPS, RPA3, BCAP29, COG2, NCAPG2,
CDCA4, ELAVL1, INSIG1, ITGB3BP, WDR12, PRMT1, FAM216A, ETFB, G3BP1, PHF2, PSMA4, ATP5PB, CNIH1, POP5, TMEM126B, U2SURP, ITPA, ISOC1, UBE3C, BCL7B, GTF2H5, TMEM267, SREK1, MCM3, MELK,
MAP3K4, DBF4, CD58, ALDH3A1, SNRPB2, DSG2, FASTKD1, PRUNE1, TRMT5, RFC3, DERA, EZH2, CCNG1, SACM1L, CD164, TMEM165, STX1A, UBA2, PRB4, HJURP, CAPRIN1, ANAPC5, UBE2N, SPDL1, HEATR3,
PPP1R8, DHRS4, MAPK9, SLC25A11, ZBTB25, PTER, MPHOSPH9, RSAD1, TMEM135, TRA2B, GPN3, GOLPH3, REV3L, NUDT6, CKAP2, CPAP, ACOD1, P2RY2, AFG3L2, GPHN, BACE2, MECR, NSMCE4A, RPRD1A, ATP5F1C,
MRPS35, HSDL2, MED28, ECHDC1, PPP1CB, ACADM, MKKS, HMMR, UQCRFS1, CKAP5, TMPO, COASY, CMTM6, PTPN12, NAT10, MRPS7, NCAPD3, CAPZA2, CIRBP, TRIM28, TP53, TMED2, ANXA3, TFB1M, PRMT5,
SDHAF3, INPP5F, PSME2, MYBL2, BZW1, DCTD, LYSET, SDHC, PCLAF, BNIP2, CLPX, SEMA4D, RCHY1, PXMP2, SNRPF, PHYH, THOC7, LRBA, MRPL17, LTF, FBXL5, NME4, RAB4A, SNRPD2, NHERF1,
TSC22D3, SNRPG, APIP, NEDD8, ACTR6, RPL18, RESF1, HACD3, THEM6, HACD1, MED4, NXT1, DEK, HNRNPDL, POLR2L, GDI2, RMND1, TTK, RHOT1, RDH11, SPPL2A, CETN3, GMPR2, NOAZFP, RAB11A,
DONSON, CDC123, HDDC2, AKT1, LRIG1, DDB2, RNPEP, PSIP1, ARFGAP3, SIX1, ICE2, HNRNPF, STAT5B, PNKP, CHEK2, HSPA14, PCNP, ZNF106, BCLAF1, PRL, ATP5MC3, CDKN3, PMF1-BGLAP, SRSF7, DENR,
NCAPH, RAD23B, RAB20, ETV1, TVP23B, PLK1, PCID2, DCLRE1A, VRK1, CHPT1, DNAJC24, NMD3, SLC25A2, SERBP1, APEX1, TCFL5, ENOPH1, PDHB, ARHGAP12, LSM4, DPY19L4, ALDH18A1, DECR1, SKP1, TIA1,
AKR1B10, HDGFL3, RHOA, NDUFA10, ASH2L, PLSCR1, ATP5MF, VPS26C, AKAP11, PAICS, AGTPBP1, SRSF9, TAF15, SUB1, GNL3, MAT2B, ALDH9A1, MYL12B, GEMIN2, ZNF146, CYFIP1, EML4, GINS2, METRN, WDR43,
ADNP, COX5A, DCBLD2, GATD3, ACTR10, FBXO5, PDCD2, PUS7L, SLC41A3, NDUFB1, GPD2, COMMD3-BMI1, SUCLG2, CDC50A, IPO7, KIF1B, CCT4, RPS8, RPL12, ZNF518A, DCAF6, NDUFS3, FRS2, DBR1, ATP13A3,
MCM10, SACS, USP33, TRDMT1, STX10, ATP5PO, LIN7C, PINLYP, ARL6IP4, ACSL3, SPTSSA, DNAAF2, ARPC3, HSD17B12, C2CD5, BOLA1, IDH1, RLIG1, ATAD2, CHAF1B, HNRNPR, MARCHF7, MED21, IFRD2, NTAQ1,
PUS1, SH3YL1, HMGN4, CAPN7, CUTC, TRAPPC4, GMFB, CTPS1, ERO1A, DDX46, ARPP19, HNRNPA2B1, UBE2D1, HMGB2, RYK, ZNF83, BTN3A2, PBK, UBR5, SEPHS1, RPS19, PTBP3, SEC23IP, FBXW2, ARF5,
PHKB, ZDHHC6, TACC3, FKBP1A, SELL, FABP7, ASPM, NHP2, PCTP, MTCH2, NEK4, CRADD, SNX24, GNPAT, RSL24D1, ABHD10, RTRAF, ACTG1, COMMD8, NUCKS1, TASOR2, WDR41, SNRPE, FBXL4, BECN1,
SEH1L, SLC25A32, SPRY2, SPG21, PIK3R1, TIMM8B, MRPS30, YTHDF3, LARP4, PITX1, PDIA5, KRT76, UBL3, TM2D1, SSBP1, GSTA4, SRSF10, ASDURF, BUB3, RNF130, NPC2, CLOCK, PPP2R1A, UBE2V2, PLGRKT,
SIAH2, NDUFAF4, COMMD3, DDR1, REST, EIF4A3, TTC19, HMGB1, EXOC5, MEMO1, PLS1, RPL36AL, RAI1, MRPL58, TASOR, PRKDC, PRPF39, IMMT, SLC30A9, PRC1, SDR39U1, YTHDF2, MCM6, KANSL2, PITRM1,
PEBP1, MRPL35, STOML2, PFN1, HSPD1, RPS4X, RNF14, B4GALT6, MDFIC, HNRNPK, PIP4K2B, LARP4B, NDC1, TMEM14A, PFAS, GPD1L, LMNB1, NARS2, GGNBP2, NFU1, EHBP1, IARS1, DTYMK, FOXC1, CMC2,
ANAPC10, B2M, UBE2NL, TSEN2, ZBTB24, KHDC4, LIMA1, TPX2, BRIX1, BTBD1, GCA, RAB3D, SLIRP, CD151, OSGEPL1, RMDN1, SYNE2, PRB3, RBM14-RBM4, ACSL1, RBBP4, PRB2, RPL17-C18orf32, PHB2, UBE2K,
KDM3A, TRIAP1, TLK1, ATP5PF, ATMIN, BNIP1, POT1, PRPF4, USP8, IPO4, KIAA0586, AACS, THAP12, SELENOW, PDS5A, ASF1A, ECHS1, MRPS33, PSMD10, MIS18A, NDUFB3, LOC124908558, PPP1R14B, MORC3, TCEAL4,
CTR9, AZIN1, ATP5F1B, IDI1, RBM7, NEIL3, SERPINA2, POLR2M, TRIP6, ZBTB11, TMEM187, NDUFA3, ING1, RPL35, GRB14, ATP5MJ, RBM47, CUL4A, FAM20B, PEX7, MRPL39, MLLT10, POLG2, SLC38A6, AURKA,
ATP6V1G1, AGL, COX6B1, CHUK, PAK4, CKS2, DNAJC10, H2AZ1, RPLP0, TIMM23, CADM4, USP14, SHOC2, SULT2B1, ICMT, ADGRE1, ALG9, BSPRY, MTX2, NSUN3, TMSB10, NSMAF, SNX17, TMED3, POLA1,
NPTN, RPL36, PSMD8, OXR1, PIP4K2A, QDPR, TBX19, SCD, BST2, LIPT1, RRM1, PALS1, NUS1, SRSF1, SAV1, CCDC59, GMDS, TASP1, KCNAB2, GLOD4, EIF4E, HSD17B11, LSM3, PRKCD, DIABLO,
UBE2M, MRPS2, THAP1, TMSB4X, SUMO4, SMC4, AK4, ABCC2, BORA, YEATS4, RAB27A, RPL22, PDHA1, SPINT2, PMPCA, MRPL15, SRPX, LSM7, NMI, TSPAN14, MRFAP1L1, RBM3, ARHGAP19, HSPE1, STUB1,
CENPC, RWDD1, STARD13, PJA2, SLC27A5, SLC19A2, CEP76, MAP2K4, TMEM33, NOC3L, TFB2M, HSF2, ZBTB35, PARPBP, KIFBP, MOB1A, PTBP1, PPP1CA, CELF2, TRIM6-TRIM34, GSTO1, SYNGR3, RWDD2B, PPP1CC, MKI67,
NLRP2B, RPS3A, MBIP, RDX, TOMM6, DUT, DHCR7, MRPL23, NDUFA8, TXNDC9, UBE2S, SRP54, ERMP1, CAPNS1, LARS1, COX7B, CASP3, PEX3, HEMK2, ZNF443, MTREX, CREG1, TNFSF4, DAZAP1, ARL10,
RPL8, ENO1, SNRNP25, TGFBR2, COG4, MYZAP, PLCB3, SP3, LACTB2, MTG1, CHSY1, LAIR2, TMEM38B, AKAP10, MSL2, FBXO17, RPS25, HOXA10, NDUFAB1, TMEM9B, ZNF451, GART, LOC124907782, ZBTB38, MAK16,
TBC1D3G, MCCC2, SRP72, POLE, TRIM44, ACO1, SRSF6, CAND1, HADHB, ZNF274, ARL6IP5, CA9, RPL30, DNAJC9, RPS7, EXOC1, DHTKD1, RPS10, EIF2B1, STEAP1, PTPN20, SLPI, PRDX1, MRS2, TXNRD3,
IQGAP2, NUP160, PGK1, NEK7, PRG2, SKIC3, ARMC8, KRR1, SDHAF1, RPS4Y1, SERP1, MTHFD1, SUMF2, AP2M1, RCBTB1, ALDH1A3, SRPRB, RPL39L, ZNHIT3, CEP192, DOCK2, RPS26, GTF3C3, CAMKK2, RPL13A,
GRAMD1B, LSM2, EP400, HSPA4L, CCDC47, HACD2, FAM193B, GPC3, TP53RK, IFT52, MGP, FKBP10, CLNS1A, ISOC2, BANF1, TM9SF1, FOSL1, THYN1, TPD52L1, HNRNPA3, CHRNA5, NFYB, ZMYM2, UQCRC1, TRAPPC11,
GRHL2, PANK2, AP3B1, FCER2, TBC1D5, SF3B1, RCAN2, CAAP1, LRPPRC, PARP1, ZNF761, BLCAP, SLC26A2, RPL9, POLR2G, RPL21, NCK1, MRPS22, ABCC4, BAG2, TUBGCP3, CD33, TMPRSS11E, PIH1D1, MPV17,
VLDLR, CYCS, SNRPA, RPS15, KDM5D, RETSAT, MUC7, SATB1, DPP8, EPS15, SLC30A5, ODAM, TOR1AIP1, ATP6V0E1, RUVBL2, IDE, ECI1, UBA5, CITED1, TESC, GOLM1, SAC3D1, NUP210, IMPA2, FKBP1C,
NR1D2, VANGL1, TMEM106C, WDR11, SOAT1, SPC25, NDUFB2, RPS27L, PSMB5, SNX10, ZBTB32, EEF1A1, TRAPPC8, RAPGEFL1, RNF6, RPP30, VRK2, SSR1, DNAJC13, COX7A2, PEX11B, ARMC1, NEK9, TFAM, NIF3L1
